# MCF7 TRAMETINIB 10UM 24H

Organism: Homo sapiens
Source: Enrichr library Sciplex Drug Perturbation Signatures 2025
Set type: genes differentially expressed after treatment with a drug or compound
Resource: https://jaspar.elixir.no/

Up-regulated or higher (500):
BRWD3, RAI1, KRT18, FXYD3, SLC25A43, LUC7L3, MAPK3, BASP1, LIN7A, ZNF407, TMEM64, FAAH2, PGR, USP15, TENT5B, ZMYM5, CLIC3, ARMC9, KRT19, EVL, CMTM8, GOLGB1, COL21A1, JAK2, PHACTR1,
SSR4, FTL, BCAS1, RBL2, LPGAT1, N4BP2L2, RCOR3, CENPE, MGST1, PRXL2A, PTPRF, ZBTB4, NDFIP1, HLA-E, AFTPH, SPG11, AATF, ASTN2, PARP4, CDSN, TXNIP, ZNF429, SH3BP5, CD44, ANKRD27,
RAB30, GCH1, CHD8, MYOF, GSE1, SNX27, GRB2, ZMYND11, MRFAP1, ENSA, RIGI, PTPRG, FIGN, BLVRB, GAS2L3, YTHDC1, LMBR1, PTPN14, FER, SLC9A2, FHIT, SYNGR2, ATG10, H1-10, ANXA11,
HEATR5A, ZNF516, RABEP2, GNPTAB, DNAAF9, STARD13, RAB11FIP3, RSRP1, ENTREP1, HRNR, CLU, SLC19A2, PRDX2, GNB2, HS6ST1, DIAPH2, RAMP3, VPS13D, MED15, GALNT6, STXBP5, TPD52, CPA6, ATXN7, YJU2B,
ZBTB7A, DLGAP3, SEC31A, ENOX2, GRN, BPTF, ELP4, CERS4, NGLY1, EPB41L1, PKIA, IKZF2, STX8, PSEN1, PERP, SPOPL, NSD1, MDH2, KLHL4, WDR59, RYBP, PLD3, IFI6, MAST4, MPP2,
AKIRIN1, GINM1, PKIB, FHIP1A, SYT1, BTBD9, NRG3, ARHGAP10, MALRD1, BRK1, CAV1, ATXN1, STYXL1, ZC3H14, ZCCHC8, UBE2E2, UBR2, ARHGAP32, TMBIM4, TMEM87B, CCDC146, RNF115, AREL1, FOCAD, PPIF,
CD9, COPA, ST8SIA4, RABEP1, GPER1, MMP16, CCDC170, SLC26A2, DOCK5, CALCR, ZCCHC14, DSPP, RAB31, SFTPA2, AHDC1, STC1, CERS2, FBXO42, KCNK5, SPG7, SFMBT2, GPATCH2, DTWD2, PIP4K2A, NAALADL2,
RGS6, RICTOR, PSPC1, SRGAP1, AP3B1, TMEM164, NSF, NKTR, VAMP2, TFDP2, TRMT2B, TMCC1, KHDRBS1, RHOBTB3, MTUS1, AHCYL2, SULF2, CDC27, ATRNL1, SEMA3C, BACE1, PARP14, PPDPF, PUM2, SPDEF,
GAB2, ARHGAP24, ATP2A3, INHBA, PSD3, MBOAT2, ZDHHC20, CERS6, MED13, APPBP2, FAM193B, UBE2L3, LLGL2, ILRUN, AMZ1, PHACTR4, WIPF2, TBC1D9, BCAS3, MPHOSPH10, HSPB1, ULK2, TBC1D5, LGALS3, DPEP2,
FAM117B, NCOR1, PPP1R7, PREX1, TOB1, SEPHS2, TNRC6B, EPHA6, IFITM3, PARD3B, TULP4, GFRA1, NBPF1, STAG2, TUT7, TMSB10, SNX14, STK38, RPL36, KDM6A, LGR4, TTC1, SREBF2, COPZ1, ZNF518A,
ZC3HAV1, MPPED2, MAN1A1, BAG3, SLC25A1, TRIM56, PRRC2C, PDS5B, PRKG1, PTPN21, VAV3, SNTB2, NIPAL2, IFT140, GNPDA1, EPHA7, LYPD6B, SLC44A2, GNGT1, TMED10, STRBP, SAMHD1, ADAMTS19, GSTM3, PRKAA1,
UBR1, TRIM66, HIVEP2, ESR1, KAT2B, VEPH1, CPNE3, SKIC3, CD59, TMEM131, TRERF1, BCAS4, RPS6KA2, SETD2, ARMH3, SLC24A3, PKN2, PHACTR2, NINL, FNBP1L, H2AJ, TBC1D32, TFAP2A, KLHDC10, SYTL4,
SCUBE2, GREB1, COX19, ARID2, LOC112694756, FAM222B, KCNK1, LRP1B, PABPC1, AFDN, ALCAM, NUCB2, PPM1K, DNAJB14, TENM3, TSLIG1, KLHL36, H2AC6, MB21D2, FLNB, CAPN1, CTNNB1, NUFIP2, TOP2B, CTTNBP2NL,
PLXDC2, POLG2, LGALS3BP, FGF12, TRIM44, CDK19, NXNL2, TXNRD1, ARHGAP5, GATA3, DLG5, MXD4, GOLGA4, LYPD6, MAP3K3, USP8, TNRC18, KRT8, SIAH2, INO80D, LARP1, ELOVL6, SOS1, RARA, TMC4,
ERC2, MBTPS1, CA2, CMBL, NCK1, VPS28, ROCK2, DIP2C, STX5, SACK1B, EIF2AK2, ARL6IP5, SLC38A1, TESK2, ERC1, PKP4, MVP, AHNAK, ST7L, LARGE1, RAB22A, GLRA3, DCPH1, PIBF1, LDLR,
H6PD, TCEAL4, UNC13B, KAT6B, STC2, RASSF8, ITPRID2, THRB, DENND4A, CDK17, HS3ST3A1, AK1, ARFGEF1, PPM1H, PCED1B, IGFBP5, DPP7, EPC1, ZBTB20, GSTK1, APOD, FGFR1OP2, FBP1, ARSD, TM7SF2,
SMARCD2, NPEPPS, UGCG, CDH18, PLEKHA6, DCDC2, PCLO, BBS9, ABCC5, ZHX2, LSM14A, RAB3D, KIAA0513, NOS1AP, PLIN3, SGMS1, CMYA5, GPC6, CELF1, MORF4L2, CCSER1, TACC2, RC3H1, MPP7, WSB1,
CADM1, HP1BP3, ATP6V1G1, SLC8A1, COL4A5, SELENBP1, CCDC186, MBD4, DDAH1, KMT2E, TMEM63A, MAFB, NCKAP5, ELOF1, NELL2, ANK3, BLNK, PANK3, EPB41L5, ANXA9, SLC35D2, VDAC2, SUCLG2, RNF43, TAOK3,
BMPR2, KMT5B, EDC3, NCAM2, SCRN1, ADCY1, PIK3R1, MAP2K5, HMCN1, ERLEC1, TBCA, CNOT1, TOB2, PRLR, MUC1, ELAPOR1, OGA, RPL7, DNAJC15, PHF21A, NRCAM, ITPR2, NR3C1, ARRDC1, SMIM14,
PIP5K1A, ANKRD50, DSTN, GRB14, CCDC159, PRR12, FGF18, AIG1, PAPSS2, RBM3, DSCAM, SEC24A, MDGA2, IDH2, LRRFIP2, AGR3, H2BC5, KLHL20, SFXN2, TRANK1, WIPI1, NECAB1, USO1, ZCCHC7, RDX

Down-regulated or lower (500):
EFL1, NUP210, KPNB1, EXT1, PLCB1, ESRP1, KDM4C, FASN, UBR4, PAWR, AGR2, GNAS, TRAF3, NAV1, TBL1X, TSC22D2, HNRNPAB, CBFB, TMBIM6, ZNF652, KIF15, LOC102724023, CHEK2, CERT1, ITGB1,
NUCKS1, ABCC3, ADGRG6, CYRIB, DDX56, RPLP2, STIL, ACAP2, DHCR24, PUM1, SLC9A7, ANKRD28, REV3L, OSBPL10, GNA14, ZC3H18, SAP130, MREG, LITAF, STK24, EIF5, LNX1, NUMB, PTK2, PKM,
MGP, SASH1, SIL1, GCN1, GSPT1, NF1, PARD6B, SPIDR, SRRM2, NRF1, TRIM37, EMCN, PDXK, FANCC, EPRS1, TRIO, CASK, HELZ, SIDT1, SMC4, TRPS1, ACTG1, RUNX1, SRSF4, RPS8,
CUX1, ZRANB3, TIMP3, SUCO, SERBP1, MEIS2, BAZ1B, SMG6, PRR11, TUFM, ANKS1B, SPRED2, EIF3B, GMDS, IFNAR1, NFX1, MTHFD1L, CDYL2, ZNF367, SNRPB, PACSIN2, FOXO3, CAPN8, ERRFI1, MACC1,
TRPM7, GAPDH, PSMD6, TET2, APRT, CENPP, ADNP, NFATC2, MCM7, SCMH1, SPTLC2, CREBBP, BMP7, ZNF609, ATXN2, TCF12, CAMK1D, NCOA7, CHD9, HYOU1, ACER3, MIDEAS, AGO2, SEC11A, HAUS1,
UBE3A, FAU, MYH10, ANKRD11, NAA25, MAP4K5, YME1L1, ESYT1, AHCYL1, FNDC3B, GLI3, RPS16, NSMCE2, MYO9A, MTMR1, STRN3, FANCI, ATL3, HMGN1, RPS3, ANAPC5, PTPRE, NIBAN2, DOCK1, FDPS,
TPM4, PTRH2, TMEM178B, CAPZB, NR2F2, NFIB, DYNC1H1, CTSD, TMEM132A, AAGAB, FAF2, ZSWIM6, LSG1, RPL13A, COX8A, LYPLA1, TSEN2, INTS8, SINHCAF, TNFRSF10B, H2AZ1, WWOX, TUBD1, TTF2, EIF4B,
NPLOC4, UBA52, ADIPOR2, NDUFAF6, CCNT1, KNL1, YWHAZ, MED13L, FANCA, ABTB2, EML4, LCLAT1, MAP4, YWHAQ, DST, SENP6, BRIP1, COX6C, ASAP1, PTPRK, SRPK2, HIF1A, RSL1D1, LSR, VMP1,
UBE2D2, RPS2, BCL2L1, CCND1, PRPF3, GAN, MGRN1, RMND5B, PA2G4, TOP1, MACF1, RTN4, GPD2, SERPINA3, THSD4, SND1, RSF1, SPTSSB, CLDN4, EPCAM, ZSWIM5, LCOR, NPAS3, MASTL, SPINT2,
DNMBP, THADA, AREG, RBM15, SLC1A5, CDK5RAP2, XBP1, OLA1, NOP58, SMARCC2, SUPT16H, MAP3K1, LRIG1, NRIP1, CALM2, CACNA1C, CMC2, RPS21, CTCF, FGF13, TMPO, NCOA3, TBL1XR1, NCAPG2, DTNA,
MMS22L, PRRC2B, CA12, BRCA1, PRKAR1B, CFAP44, TUBB4B, RMND1, WDHD1, FUS, USP37, VRK1, ENO1, GTF2I, RPS17, SUMF1, RBPMS, LONRF2, TOP2A, SLC7A1, FOXK2, WEE1, MYH9, PPP1CA, PMEPA1,
ERBB4, ATP9A, UGDH, RACK1, RPL4, SYTL2, ITGB5, SEPTIN9, B4GALT1, CSE1L, IQGAP1, RPLP1, WWP1, RPS7, CAMKMT, UBE2G1, BCLAF1, LRP10, KDM2A, NR6A1, PDLIM5, RPS6KB1, RCOR1, SEPTIN6, SETX,
PICALM, EMP2, TYW1, LRP5, EZR, MAP7, DNAJC5, SRPK1, FMN1, CENPF, SYNE2, SIPA1L3, DIAPH3, CEMIP2, USP32, PDS5A, FRYL, NOLC1, VPS13B, PRPF6, PATJ, PARD3, CMSS1, VAV2, KMT2C,
IGF1R, VPS72, CAMSAP2, PSMD12, CCT5, ECE1, POTEF, FLNA, DAAM1, YWHAE, FUT8, MIS18BP1, SCARB2, SKA2, RASAL2, APBB2, PDZRN3, CLSTN2, TUBB, NT5C2, ANKRD17, MROH1, CANX, PPM1D, HLCS,
HDGFL3, RERG, EZH2, ETF1, RNGTT, WNK1, UBL3, SDK1, SCCPDH, ATP5F1B, RFWD3, APP, BTBD7, TIAM1, TASOR2, GTF2IRD1, MRPL13, ZNRF1, EEF2, TRAPPC9, SFSWAP, PCNT, USP6NL, MRTO4, IGFBP4,
HNRNPA2B1, RBM25, ARHGAP12, FAF1, PLK2, AGAP1, H3-3B, CEP128, MKI67, SMAD3, KYNU, IREB2, INSR, TXN2, NTN1, TMEM150C, KCTD1, RPL10A, ARID1A, PUS7, HSP90AA1, KRT80, VGLL4, ATIC, PDSS2,
N4BP3, ATAD2, CNOT10, TATDN1, OSGIN2, BRCA2, LRIF1, INPP4B, TRIM33, LY6E, POLA2, SLC39A6, TRA2A, ATXN10, MYBL1, KTN1, BIRC6, PDIA4, EXOC4, PRIM2, TET3, BSG, TPM3, NHS, BRI3BP,
ZNF106, MYO1B, CAPN2, TUBA1B, PRKDC, RPS19, VCL, RPL11, MRTFA, SPICE1, TANC2, FOXP1, MAP3K20, SMCHD1, SHANK2, TFF1, DHTKD1, BDP1, PPP2R5E, CNKSR3, BLM, UBE2K, BCAS2, DLC1, MARK3,
DIAPH1, SERINC5, HMGB1, PITPNC1, PPP1R13B, NCAPD2, ITCH, NEBL, TOPBP1, CDC42BPA, PPIG, KIF20B, EEIG1, NHSL1, DICER1, GPRC5A, BAZ1A, BRD4, RSRC1, CKAP5, ILF3, TCF7L2, TPX2, LPP, MYO6,
ST8SIA6, BRWD1, POLR2A, SCD, SPTBN1, WWC1, GPATCH8, MYBL2, PFN1, PBX1, ST3GAL1, MAML3, PPM1G, MYCBP2, QKI, SH3D19, MACROD2, ABAT, MLXIP, EIF4G1, PRPF40A, CTPS2, ASF1B, RPS6KA5, SLC4A7
